Organism: Homo sapiens
Source: Enrichr library RummaGEO DrugPerturbations 2025 (part 2 of 2)
Set type: genes differentially expressed after treatment with a drug or compound
Resource: https://rummageo.com/

Up-regulated or higher, continued:
ZDHHC1, ZDHHC16, ZDHHC24, ZDHHC3, ZDHHC4, ZDHHC7, ZER1, ZFAND6, ZFP36L2, ZFYVE1, ZFYVE21, ZG16B, ZMAT2, ZMAT3, ZMAT4, ZNF175, ZNF181, ZNF185, ZNF251, ZNF266, ZNF30, ZNF302, ZNF33A, ZNF425, ZNF490,
ZNF512, ZNF516, ZNF547, ZNF552, ZNF564, ZNF596, ZNF622, ZNF638, ZNF652, ZNF703, ZNF706, ZNF740, ZNF763, ZNF83, ZNF830, ZNF875, ZNG1B, ZNG1E, ZNHIT1, ZNRF1, ZSCAN16, ZSCAN26

Down-regulated or lower (1746):
AADAT, ABCA12, ABCB8, ABCB9, ABCC3, ABCC4, ABCE1, ABCF2-H2BK1, ABHD2, ABL1, ABLIM1, ACACA, ACLY, ACOD1, ACOT7, ACOX3, ACTL6A, ACTL8, ACTN1, ADA, ADCY8, ADGRB2, ADGRE5, ADGRG1, ADNP,
ADNP2, ADORA1, ADSL, ADSS1, AEN, AGK, AGO2, AGPAT3, AGPAT5, AHCTF1, AHRR, AIFM1, AKAP1, AKAP8, AKT1, ALAS1, ALDH3B1, ALG10B, ALYREF, AMER1, AMMECR1, AMOT, ANAPC1, ANKFY1, ANKRD11,
ANKRD17, ANKRD18A, ANKRD26, ANKRD28, ANKRD30A, ANKRD30B, ANKRD36, ANKRD40, ANKRD52, ANKS1A, ANKS6, ANLN, ANO5, ANO7, ANP32E, AP3D1, AP3M2, APBA2, APLP1, APOBEC3B, ARFIP2, ARG2, ARHGAP11A, ARHGAP19, ARHGAP21,
ARHGAP26, ARHGAP32, ARHGAP42, ARHGEF16, ARHGEF19, ARHGEF2, ARHGEF39, ARID1A, ARID2, ARIH2, ARMC2, ASAP1, ASAP2, ASB9, ASF1B, ASIC1, ASPH, ASPM, ASS1, ASXL3, ATAD2, ATAD2B, ATAD5, ATM, ATN1,
ATP11C, ATP2A2, ATP2C2, ATP5F1B, ATP6V0A4, ATP6V0E2, ATP8B1, ATXN2, ATXN2L, AUNIP, AURKA, AURKB, B3GALNT1, B3GNT5, B4GALNT2, BAHCC1, BARD1, BAZ1A, BAZ1B, BAZ2A, BCL2L12, BCL9L, BCOR, BDH1, BDP1,
BEND3, BHLHE40, BIRC5, BIRC6, BLM, BLTP2, BLTP3A, BLTP3B, BMP7, BNIP1, BORA, BRCA1, BRCA2, BRD4, BRD9, BRI3BP, BRINP2, BRINP3, BRIP1, BSG, BSN, BTG3, BUB1, BUB1B, BUB1B-PAK6,
C11orf24, C14orf180, C18orf54, C1D, C21orf58, C2CD3, C2CD4A, C4orf46, C5orf34, C8orf34, C9orf40, CABLES2, CACHD1, CACNA2D2, CACNB3, CADPS2, CALM3, CALU, CAMK2D, CAMSAP1, CAPN5, CARD10, CASC3, CASP2, CASP8AP2,
CBL, CBX1, CBX2, CBX5, CCAR1, CCDC134, CCDC14, CCDC150, CCDC18, CCDC34, CCDC86, CCDC9B, CCNA2, CCNB1, CCNB2, CCNE2, CCNF, CCNI, CCNJ, CCNK, CCSAP, CCT5, CD37, CDC20, CDC25A,
CDC25B, CDC25C, CDC27, CDC42BPB, CDC42EP2, CDC45, CDC6, CDC7, CDCA2, CDCA3, CDCA4, CDCA5, CDCA7, CDCA7L, CDCA8, CDH15, CDK1, CDK12, CDK16, CDK18, CDK2, CDK5R1, CDK5RAP2, CDKN3, CDT1,
CEACAM7, CELF1, CELSR3, CENPA, CENPE, CENPF, CENPH, CENPI, CENPK, CENPL, CENPM, CENPN, CENPO, CENPU, CENPW, CEP104, CEP128, CEP131, CEP152, CEP170, CEP192, CEP41, CEP55, CEP57L1, CEP72,
CEP78, CEP85, CEP97, CERCAM, CERS6, CFAP418, CHAF1A, CHAF1B, CHD3, CHD4, CHD7, CHD8, CHEK1, CHEK2, CHFR, CHML, CHTF18, CIC, CIP2A, CIZ1, CKAP2L, CKAP5, CKLF, CKS1B, CKS2,
CLCA2, CLCN2, CLCN5, CLOCK, CLPB, CLSPN, CLSTN3, CLUH, CMBL, CMIP, CNIH2, CNOT1, CNOT12, CNOT9, CNTLN, CNTNAP2, COASY, COCH, COL1A1, COL4A2, COLGALT1, COPG1, CORO1A, CORO1C, COX19,
CPAP, CPNE2, CPNE4, CPSF4, CPSF6, CPSF7, CPT1A, CPT2, CRABP2, CRACR2A, CRAT, CREBBP, CRISPLD2, CRTC3, CRYBG3, CS, CSE1L, CSK, CSNK2A2, CSTF2, CTPS1, CTSH, CTSV, CTXN1, CUEDC1,
CX3CL1, CXCR6, CYB5B, CYB5D1, CYFIP2, CYTH3, DAND5, DARS2, DAZAP1, DBF4, DBF4B, DBN1, DCAF1, DCK, DCLRE1A, DCLRE1B, DCLRE1C, DCPS, DCTN1, DDB2, DDHD1, DDI2, DDIAS, DDX11, DDX23,
DDX39B, DDX56, DEF6, DELE1, DENND2B, DENND4B, DEPDC1, DEPDC1B, DGKH, DHCR24, DHCR7, DHDDS, DHFR, DHRS11, DHTKD1, DHX15, DHX30, DHX33, DHX37, DHX9, DIAPH3, DICER1, DIDO1, DIP2A, DIRAS1,
DKC1, DLAT, DLG5, DLGAP5, DMWD, DMXL2, DNA2, DNAJA3, DNAJB5, DNAJC11, DNHD1, DNMT1, DNMT3A, DNMT3B, DOLPP1, DONSON, DOP1B, DOT1L, DPAGT1, DPF1, DPF2, DPP9, DPYSL5, DROSHA, DRP2,
DSCC1, DSPP, DTL, DTX4, DTYMK, DUS1L, DUSP4, DUSP6, DUSP7, DVL3, DYNC1H1, DYRK2, E2F1, E2F2, E2F3, E2F7, E2F8, ECE1, ECM1, ECT2, EDC4, EFR3B, EFS, EGFR, EHMT2,
EIF1AD, EIF2B5, EIF4G1, EIF4G2, EIF4H, EIF5AL1, ELAC2, ELL2, ELMO2, ELOVL6, EMC1, EME1, EMSY, ENAH, ENC1, ENOSF1, ENTPD2, ENTPD7, EP300, EP400, EPB41L2, EPB41L4B, EPDR1, EPHA6, EPHB2,
EPOP, ERCC2, ERCC6L, ERGIC1, ESCO2, ESPL1, ESRP1, ESRP2, ETV4, ETV5, EVL, EWSR1, EXO1, EXOSC10, EXOSC2, EZH2, FAAP24, FADS2, FAF2, FAH, FAIM2, FAM111B, FAM114A1, FAM13A, FAM168A,
FAM178B, FAM222A, FAM3B, FANCA, FANCB, FANCC, FANCD2, FANCE, FANCG, FANCI, FANCM, FASN, FASTKD4, FBLN1, FBRSL1, FBXO5, FCHSD2, FDPS, FEN1, FFAR2, FGD1, FHOD1, FIGNL1, FIRRM, FKBP11,
FKBP14, FLNA, FLVCR1, FMNL1, FMNL3, FNBP4, FOXJ3, FOXK2, FOXM1, FOXO6, FOXRED1, FOXRED2, FPGS, FSCN1, FUBP1, FUS, FYCO1, G2E3, GABRE, GALE, GALNT12, GALNT15, GALNT6, GALT, GANAB,
GANC, GAPDH, GART, GAS2L3, GATAD2A, GCFC2, GCHFR, GCN1, GDAP1, GDF11, GDPD5, GEMIN4, GEMIN5, GEN1, GFM1, GFPT1, GGCT, GHR, GINS1, GINS2, GINS3, GINS4, GIT1, GK5, GLI3,
GLIS2, GLYR1, GMEB2, GMPPB, GMPS, GNA12, GNB1, GNE, GNPDA1, GNPNAT1, GOLGA2, GOLIM4, GOT2, GPC2, GPC4, GPCPD1, GPD2, GPHN, GPR180, GPRIN1, GPSM2, GRAMD2A, GREP1, GRHL2, GRID2,
GRIK3, GRK2, GRK6, GSE1, GSR, GSTCD, GTF2IRD1, GTF3C2, GTF3C4, GTPBP1, GTPBP2, GTPBP3, GTSE1, GUCY1A1, GUCY1A2, GVQW3, GYG2, GYS1, H2AX, H2AZ1, HADH, HADHA, HASPIN, HAUS5, HAUS6,
HAUS7, HAUS8, HCFC1, HCN3, HDAC2, HDGF, HDGFL3, HDHD5, HDLBP, HECTD4, HELLS, HERC2, HES6, HGH1, HIP1, HIRA, HIVEP1, HIVEP2, HJURP, HLA-B, HLTF, HMBS, HMCES, HMGA1, HMGB2,
HMGCR, HMGCS1, HMGXB4, HMMR, HNRNPA2B1, HNRNPA3, HNRNPAB, HNRNPH1, HNRNPL, HNRNPM, HNRNPU, HNRNPUL1, HOMER1, HOOK2, HOXC4, HPS4, HROB, HSD17B12, HSD17B7, HSPA12A, HSPA9, HSPD1, HSPG2, HUNK, HUWE1,
IARS1, ICOSLG, IDH2, IFI30, IFRD1, IFRD2, IGF2R, IGSF9, IGSF9B, IKZF3, IL19, ILF3, IMMT, IMP4, IMPA2, INCENP, ING5, INPPL1, INSIG1, INTS1, INTS6, INTS7, INTS8, INTU, IPO4,
IPO5, IPO9, IQGAP3, ISG20, ISOC1, ITGAM, ITPR3, ITSN1, IVD, JAG2, JARID2, JMJD6, JPH1, KAT6A, KAZALD1, KCNK6, KCNMA1, KCNN4, KCTD1, KCTD12, KDELR3, KDM2B, KDM5C, KDM6B, KHSRP,
KIAA0586, KIAA0753, KIF11, KIF14, KIF15, KIF18A, KIF18B, KIF1A, KIF1B, KIF20A, KIF20B, KIF22, KIF23, KIF24, KIF2A, KIF2C, KIF4A, KIFC1, KLF2, KLHL17, KLHL18, KLHL5, KMO, KMT2A, KMT2C,
KMT2D, KMT5A, KNL1, KNOP1, KNSTRN, KNTC1, KPNA2, KPNB1, KREMEN2, L2HGDH, LAD1, LAMA5, LAMC1, LARGE2, LARP1, LARP4B, LARS2, LBR, LDHA, LDHB, LDLR, LETM1, LHX4, LIMK1, LIMS1,
LIN54, LMCD1, LMF2, LMLN, LMNB1, LMNB2, LMX1B, LOC102724560, LOC112694756, LONRF2, LONRF3, LPIN1, LPIN2, LRFN1, LRG1, LRIF1, LRIG1, LRIG3, LRP2, LRP8, LRPPRC, LRR1, LRRC20, LRRC45, LRRC59,
LRRCC1, LRWD1, LSM14B, LSR, LZTS1, MAB21L4, MACROH2A2, MAD2L1, MAD2L2, MAGED1, MAP3K20, MAP3K21, MAP3K6, MAP3K9, MAP4K2, MAP4K4, MAPK12, MAPK6, MAPK9, MARK2, MARK3, MASTL, MAT2A, MAZ, MBD4,
MBNL1, MCM10, MCM3, MCM4, MCM5, MCM6, MCM7, MCM8, MCOLN3, MDC1, MDK, MDN1, MED12, MED12L, MED13L, MED22, MEIS2, MELK, MELTF, METAP1D, METTL13, METTL16, METTL22, METTL3, METTL4,
MEX3A, MFHAS1, MFSD2A, MICAL2, MICAL3, MIDEAS, MIDN, MKI67, MMAB, MMD, MMS22L, MNX1, MOCOS, MORC2, MOV10, MPHOSPH9, MPP3, MPV17L, MRGBP, MRPL19, MRPL3, MRPL37, MRPL49, MRPS2, MRPS27,
MRTO4, MSH2, MSH5, MSH6, MT1A, MTA1, MTA2, MTA3, MTBP, MTCL2, MTFR2, MTG1, MTHFD1, MTHFD1L, MTHFD2, MTOR, MTSS1, MUC5AC, MUC5B, MUC6, MUSK, MVD, MYBBP1A, MYBL2, MYEF2,
MYH10, MYO10, MYO18A, MYO19, MYO1E, MZB1, N4BP2, NAA15, NAA25, NAA40, NAA50, NABP1, NABP2, NACC1, NADK2, NAGA, NASP, NAV1, NAV2, NBPF1, NBPF10, NBPF8, NCAPD2, NCAPD3, NCAPG,
NCAPG2, NCAPH, NCAPH2, NCBP3, NCEH1, NCKAP5, NCOA1, NCOA3, NCOA6, NCOR1, NCOR2, NCR3LG1, NCS1, NDC1, NDC80, NDE1, NDST4, NDUFS1, NECTIN1, NEDD1, NEIL3, NEK2, NEK6, NEMP1, NETO2,
NEU3, NEURL1, NEURL1B, NEXMIF, NF1, NF2, NFASC, NFATC2IP, NFATC4, NFIB, NFIL3, NFXL1, NFYA, NHSL1, NHSL2, NIBAN1, NIN, NIPA1, NIPSNAP1, NKD2, NLE1, NLGN2, NLRC5, NLRX1, NNT,
NOL4L, NOL6, NOLC1, NOM1, NOP2, NOP56, NOP9, NOS1AP, NOTCH1, NOTCH2, NPHP4, NPIPB13, NPRL3, NPTXR, NR4A1, NRDC, NREP, NRK, NRM, NSD1, NSD2, NSD3, NSMF, NSUN2, NT5DC2,
NUAK2, NUCKS1, NUDT1, NUF2, NUP107, NUP153, NUP155, NUP160, NUP188, NUP205, NUP210, NUP214, NUP50, NUP58, NUP62, NUP93, NUP98, NUSAP1, NYNRIN, OAS3, ODF2, OGDH, OIP5, ORAI2, ORC6,
OSBP2, OSBPL10, OTUD3, OXCT1, P2RY2, P2RY6, P3H2, P3H4, PA2G4, PADI2, PAFAH1B3, PAGR1, PAICS, PANK3, PAQR4, PARP1, PARP2, PARPBP, PATL1, PAXBP1, PBK, PBX1, PCCB, PCDHB11, PCGF2,
PCK2, PCNA, PDCD11, PDCD6, PDE3B, PDGFC, PDHX, PDK3, PDLIM7, PDPK1, PDS5A, PDSS1, PDXDC1, PEG10, PELP1, PEMT, PER2, PER3, PEX26, PFAS, PFKFB4, PFKP, PGAM4, PGAM5, PGM1,
PHACTR4, PHF12, PHF19, PHF2, PHGDH, PHKA2, PHLDB1, PHLPP1, PHOSPHO1, PI4KA, PIAS3, PIF1, PIK3R2, PIK3R3, PIMREG, PIP4K2A, PIP4K2B, PIP5K1A, PITPNM3, PITRM1, PITX1, PKMYT1, PKN3, PKP1, PKP4,
PLA2G4F, PLBD1, PLCB4, PLCD4, PLCG1, PLCH1, PLCXD1, PLEKHA8, PLEKHG3, PLEKHG4B, PLK1, PLK2, PLK4, PLOD3, PMM2, PMPCA, PNPLA3, PNPT1, POC1A, POC1B, POGK, POGLUT3, POGZ, POLA1, POLA2,
POLD1, POLD2, POLD3, POLE, POLE2, POLE3, POLGARF, POLK, POLR1A, POLR1E, POM121, POM121C, POMT2, POTEE, POTEF, POTEI, POU2F1, PPARGC1B, PPFIA1, PPFIA3, PPIF, PPM1L, PPP1CC, PPP1R18, PPP1R26,
PPP1R9B, PPP2R1B, PPP2R2C, PPP4R3A, PPP5C, PPRC1, PPY, PRC1, PRDM15, PRDM16, PRIM1, PRIM2, PRIMA1, PRKD2, PRKD3, PRKDC, PRKX, PRMT1, PRMT5, PROB1, PROC, PROM2, PROSER1, PRP4K, PRPF3,
PRPF4, PRPF8, PRPS2, PRR11, PRR14, PRR36, PRRC2A, PRRC2B, PRRC2C, PSAT1, PSMC3IP, PSMD2, PSME4, PSRC1, PTBP1, PTCD3, PTEN, PTGES2, PTGFRN, PTGS1, PTH2R, PTPRS, PTTG1, PUS7, PUSL1,
PVR, PWWP2A, PXDN, PYCR1, PYCR3, PYDC1, QSER1, QSOX2, R3HDM1, RAB23, RAB33B, RAB38, RAB3B, RAB3IP, RABEPK, RACGAP1, RAD18, RAD21, RAD23B, RAD51, RAD51AP1, RAD54B, RAD54L, RAD54L2, RANBP1,
RAP1GAP, RAP1GAP2, RAP2C, RAPGEF5, RASD2, RASGRF1, RASL10B, RASSF3, RAVER1, RAVER2, RBBP6, RBL1, RBM12, RBM12B, RBM14-RBM4, RBM15, RBM25, RBM26, RBM28, RBM3, RBM33, RBM38, RBM4B, RBMX, RCC1,
RCC2, RCOR2, RDH11, RDM1, RDX, RECQL4, REEP4, RELCH, RELT, REPS1, RERG, RET, REXO2, RFC2, RFC3, RFC4, RFC5, RFFL, RFWD3, RGPD1, RGS3, RHBDF2, RHBG, RHNO1, RHOBTB1,
RHOH, RIBC2, RIMS2, RIPOR3, RLF, RMI2, RNASE3, RNASEH2A, RNF145, RNF169, RNF213, RNF26, RNF40, RNF43, ROBO1, RPAP1, RPL39L, RPP25, RPS6KB2, RREB1, RRM1, RRM2, RRP1B, RTEL1, RTKN2,
RTTN, RUMY1, RUMY2, RUMY4, RUSC1, RUVBL1, S100PBP, S1PR3, SACK1A, SACK1D, SALL4, SAMHD1, SAP130, SAPCD2, SARS2, SASS6, SBK1, SBNO1, SCAF4, SCARB1, SCD, SCMH1, SCML1, SCML2, SCO1,
SCRN1, SCUBE3, SDHA, SDK2, SEC14L3, SEC16A, SEC23A, SEC23B, SEC24A, SEC24D, SEC61A2, SEH1L, SELENON, SEMA4A, SEMA4C, SEMA6A, SENP1, SENP3, SEPHS1, SEPTIN3, SEPTIN5, SEPTIN8, SEPTIN9, SERBP1, SERPINA2,
SERPINH1, SETBP1, SETD1A, SETD1B, SETD2, SETD5, SF1, SF3B2, SF3B3, SFPQ, SFXN1, SFXN5, SGO1, SGO2, SH2B3, SH2D5, SH3BP2, SH3KBP1, SH3PXD2A, SH3PXD2B, SHANK2, SHANK3, SHCBP1, SHMT1, SHPK,
SHROOM3, SIDT1, SIGMAR1, SIN3A, SIPA1L1, SIPA1L3, SIRPA, SKA1, SKA2, SKA3, SLC12A2, SLC12A7, SLC12A8, SLC16A1, SLC16A14, SLC16A6, SLC16A9, SLC18B1, SLC19A1, SLC1A4, SLC1A5, SLC25A10, SLC25A13, SLC25A15, SLC25A21,
SLC25A22, SLC25A37, SLC25A5, SLC29A2, SLC29A4, SLC2A4RG, SLC2A6, SLC31A1, SLC37A1, SLC38A3, SLC39A14, SLC39A8, SLC44A4, SLC4A2, SLC4A7, SLC50A1, SLC6A11, SLC6A16, SLC6A6, SLC7A1, SLC7A5, SLCO4A1, SLTM, SLX4, SMARCA4,
SMARCD1, SMARCD2, SMC1A, SMC4, SMCHD1, SMG1, SMG5, SMG7, SMIM44, SMPD4, SMYD4, SNCAIP, SNRNP200, SNRPA, SOAT2, SOCS4, SON, SORD, SOX2, SPAG5, SPATA24, SPATS2, SPC24, SPDEF, SPDL1,
SPIDR, SPMIP5, SPRED1, SPRED2, SPSB4, SPTBN1, SPTBN2, SQLE, SRCAP, SRCIN1, SREBF1, SRGAP1, SRGAP2, SRGAP2C, SRMS, SRPK1, SRRM1, SRRM2, SRRT, SRSF1, SRXN1, SS18L1, SSH1, SSH2, SSRP1,
SSX2IP, ST3GAL1, ST3GAL4, STARD4, STIL, STK24, STK35, STK39, STON2, STRN4, STX16, SUGP2, SUPT20H, SUV39H1, SUV39H2, SYNCRIP, SYNE1, SYNE2, SYNGR4, SYNJ1, SYNJ2, SYT12, SZRD1, TAC4, TACC3,
TAF4, TAF5, TAF5L, TAF6, TAFAZZIN, TANC1, TANGO6, TARDBP, TARS2, TASOR2, TATDN2, TBATA, TBC1D1, TBC1D30, TBC1D31, TBC1D4, TBCD, TC2N, TCERG1, TCF19, TCF7L1, TCIRG1, TCOF1, TDG, TEAD1,
TEAD2, TEAD4, TEDC1, TEDC2, TENT4A, TESMIN, TET1, TET3, TFAP2A, TFDP1, TGFB3, THAP12, THOC2, THOP1, TICRR, TIMELESS, TIMM50, TIPE1, TJP3, TK1, TKT, TLE3, TLN1, TLNRD1, TM4SF1,
TM4SF18, TM7SF3, TMED8, TMEM191B, TMEM191C, TMEM268, TMEM38B, TMEM47, TMEM63C, TMEM87B, TMEM97, TMPO, TMPRSS13, TNFRSF10B, TNFRSF18, TNIK, TNPO2, TNRC18, TNS1, TNS2, TOE1, TOMM40, TONSL, TOP1, TOP2A,
TOP3A, TOPBP1, TOX3, TOX4, TP53BP1, TP53BP2, TP63, TPCN2, TPM3, TPX2, TRA2B, TRAF5, TRAIP, TRAP1, TRAPPC10, TRERF1, TRIB3, TRIL, TRIM14, TRIM3, TRIM37, TRIO, TRIP13, TROAP, TRPS1,
TRRAP, TSR1, TTC13, TTC17, TTC6, TTC7B, TTF2, TTI1, TTK, TTLL12, TTLL4, TTYH3, TUB, TUBA1B, TUBA1C, TUBA3D, TUBB, TUBB3, TUBG1, TUBGCP3, TUBGCP4, TUBGCP5, TXLNG, TYMS, TYSND1,
U2AF2, U2SURP, UBA2, UBAP2L, UBE2C, UBE2E3, UBE2M, UBE2S, UBE2T, UBN1, UBQLN4, UBR4, UCK2, UGGT1, UHRF1, UMODL1, UNC5A, UNC93B1, UQCRC2, URB1, URB2, USP13, USP18, USP22, USP24,
USP34, USP46, USP7, USP9X, UTP20, UTP4, UVSSA, UXT, VANGL1, VARS1, VASH2, VASN, VAV2, VDR, VLDLR, VOPP1, VPS13B, VPS13C, VPS13D, VPS37B, VRK1, VWA8, VWF, WARS1, WDHD1,
WDR1, WDR31, WDR4, WDR43, WDR62, WDR76, WDR77, WDR82, WDR90, WEE1, WNK1, WNK2, WRAP53, WSB2, XPO1, XPO4, XPO5, XPO6, XPO7, XPOT, XRCC2, XRCC3, XRCC6, XXYLT1, XYLB,
YBX2, YEATS2, YLPM1, ZBED4, ZBTB21, ZBTB7C, ZCCHC14, ZCCHC2, ZCCHC24, ZDHHC18, ZFHX3, ZFP64, ZFP91, ZGRF1, ZMYM3, ZMYND8, ZNF100, ZNF106, ZNF107, ZNF135, ZNF142, ZNF207, ZNF236, ZNF253, ZNF257,
ZNF274, ZNF275, ZNF335, ZNF346, ZNF354A, ZNF398, ZNF43, ZNF431, ZNF445, ZNF462, ZNF467, ZNF473, ZNF496, ZNF503, ZNF518B, ZNF519, ZNF530, ZNF532, ZNF605, ZNF608, ZNF609, ZNF618, ZNF66, ZNF678, ZNF682,
ZNF689, ZNF695, ZNF714, ZNF724, ZNF726, ZNF732, ZNF736, ZNF738, ZNF780B, ZNF789, ZNF793, ZNF827, ZNF860, ZNF891, ZNF90, ZNF93, ZNRF3, ZRANB3, ZSCAN29, ZWILCH, ZWINT

Set: GSE158969 1 V 0 TRASTUZUMAB HUMAN
Study: GSE158969
